Organism: Homo sapiens
Source: Harmonizome dataset LINCS L1000 CMAP CRISPR Knockout Consensus Signatures
Set type: gene perturbation
Association: gene-gene associations by differential expression of gene A following perturbation of gene B
Measurement: gene expression by L1000 assay

Increased expression (250):
GNAS, SIRT3, FOLR1, GREB1, TPD52L1, EMX2, HSPB1, XPO7, HACD1, DEFB1, FKBP5, WASHC4, HK1, CASK, SLC35A3, H1-10, TBL1XR1, ANXA3, RXYLT1, GTF3A, GLUL, FXYD2, IFT57, MSMB, MSLN,
PDGFC, PDZK1, RGS10, CETN2, CAPG, SOCS2, CAV2, LBH, YME1L1, FGG, HBD, TNFSF10, PCLO, CA2, TGM2, BANK1, RNF41, TBC1D9, TBC1D1, CSTB, SH3TC1, ZBED2, BUD31, SLC1A1, SELENOT,
CORO1C, TFRC, LSM1, GPX1, MRPL42, FGA, DNM1L, FCRL2, MLF1, CDH16, SINHCAF, ARG2, ITPR1, ATP6V1C1, CITED2, H1-2, GET1, GDI2, PRPF18, TMEM243, GSTP1, GRB7, GPD1L, MSMO1, DAZAP2,
CSGALNACT1, MYL6B, NUSAP1, SKIC8, GALNT3, MET, C11orf58, SEM1, SMARCA5, KRT7, GARS1, FGB, ZNF430, ATP6V1D, EYA2, COG7, FZD6, PPID, GNPTAB, RPRD1A, RAB11FIP1, CHPT1, SLC4A1, CDS1, TIMM17B,
PIK3CA, CYP2E1, ANKS1B, IGFBP2, HMGB2, APLP2, RNF14, LAMTOR3, PRSS8, NFYB, CP, RAB4A, DCUN1D1, YES1, HCK, ALDH3B1, PRPF4, CCNB1IP1, CTSB, DNTT, QRSL1, EAPP, ANXA2, RCN2, TLK2,
NUDT1, UBE2H, ARL3, SLPI, ABI1, ODC1, BID, CNOT8, GPRC5A, RFC2, NUDT9, WNK1, MZT2A, FGFR2, ITGAE, APEX1, RNFT2, CD1B, MNS1, EIF2S2, VAMP5, CAPN7, EIF1AY, MAGEB2, TNFRSF12A,
JADE3, RRM2, ATAD2, MPP1, DRC9, NFATC3, CHMP4A, ALAS2, CDC123, HSP90AB1, PXMP2, OGA, SUMO1, PCBP2, HDDC2, UGP2, CDK14, CLDND1, PARL, CDH1, UGT2B28, SLC9D1, SMS, OSBPL10, AMDHD2,
SH3YL1, PCP4, EXOC5, IPO13, HSPA1A, STMN1, ESD, MAP3K2, EPB42, DUS4L, BPGM, SERPINB8, BIK, PAN2, STAT1, RRAS2, MED6, ATG5, PRKCB, H1-0, LSM3, TWSG1, PPP3CA, TRAM1, CFAP298,
CAPN1, ARHGEF3, NCOA4, SMYD2, LRRC23, PTPRO, CRYBG1, CMTM6, PRMT1, GRB14, KCNJ16, FUCA1, PDSS1, SH3GL3, IDI1, PLK2, DGKA, EMC3, KCNN2, SCN3B, RANBP9, ADPRM, NMU, NDUFC1, CCL18,
RBMX, SHOC2, CD200, CDH6, CD9, MARCHF5, FABP6, PLSCR1, ARHGEF10, HSPH1, AP2M1, RCAN1, CCDC28A, GPN3, AHSP, TAOK3, CD1E, RPL36AL, YWHAH, ENPP2, MCM10, DDAH2, GGPS1, GLOD4, PIK3C2A

Decreased expression (248):
HOPX, SSBP2, CXCL14, PMP22, SFN, PLXNC1, ABCA8, RNASE1, SAMSN1, SFRP4, TFF3, STXBP2, ACKR3, HERPUD1, STK10, PLS3, MFAP2, PTCH1, ATP1A2, CPA3, DLK1, PTGS2, AKR7A2, NR2F1, SPINK2,
MAP7, GAS1, PROM1, CASP7, PDGFRA, AZGP1, COL14A1, LGALS3BP, KRT23, DCN, TGFB3, CTSK, ECM1, AMIGO2, A2M, SCG5, GREM1, NRCAM, COL15A1, CRISPLD2, HEPH, VWF, SYNM, FABP4, ITM2A,
HPGD, SPINK1, GPX2, ACSL5, CSF2RB, CILP, CD69, CNTN1, JCHAIN, GOLGA8H, TPSAB1, S100A7, PCSK1, LAMA4, TGFBR3, MYH11, GPM6B, COL16A1, ERAP1, MBL2, COL4A5, CYTIP, HMG20B, HEY1, RHOBTB3,
TBX3, PTGIS, S100B, SPARCL1, RGS5, ZEB2, SORBS1, ROBO1, AKR1B10, MINK1, CCL20, CCL19, CLEC2B, INSM1, DACT1, C1R, PDGFD, MAP3K8, HLA-DRA, RCAN2, ADGRF5, BTBD3, GALNT10, G0S2, TOX3,
COLEC12, PDLIM3, DCHS1, SRPX, PLCB3, QKI, CD300A, ZNF423, LCP1, ZEB1, PLN, AEBP1, TXLNA, CX3CR1, MAF, WLS, ISL1, RGS1, NID2, CDKN2C, CEACAM5, S100P, ANK2, GBP1, WIPF1,
LHFPL6, FAM30A, CD96, SAMD4A, NEFH, ABLIM1, FCGBP, EEF1A2, NIBAN1, CEACAM6, ADO, ASPN, IQGAP2, KANK2, CD36, AGAP1, SCD5, ZCCHC24, CD48, ANGPTL2, CACNA2D2, THBS4, SCGB2A2, C3AR1, ACTA2,
OGN, WFDC1, SERPINF1, ITPR3, PLSCR4, COMP, TUBA4A, LAPTM4B, NOTCH1, TCIM, PDGFRL, ELN, MTCL1, COL3A1, ABCA2, ITPKB, COL5A2, FOXF1, HPGDS, MARCHF3, LGR5, SDC1, GCH1, PCSK5, FNDC3B,
SHOX2, HLA-DPA1, TNFRSF17, CDH11, PRR5L, ADRA2A, LIMCH1, HOXA5, DDR2, SPRY2, RHOB, LGALS13, PTPRN2, IL1R1, IKBKE, AGT, ISLR, OPHN1, STAB1, EGR2, LAMP5, MFAP4, COL21A1, ASPA, QSOX1,
HLA-DRB1, FBLN1, GBP2, ENC1, UPP1, MATN2, PIP, PIK3R1, FRZB, IFI6, HCLS1, PRDX2, NRIP3, MLPH, C1S, FSTL1, MANSC1, SORL1, TSPAN13, CXCL8, CGA, GATA2, ABCA1, CD320, ARHGEF40,
PLAGL1, NDRG1, MEN1, CD302, TYROBP, RNF19B, LYZ, CCR1, PDGFRB, GAA, LAMA2, ECM2, SPP1, MORC4, JAM3, UBR4, BSG, FASN, RGS3, ZBTB20, SPRY1, GATA6, LGMN

Gene list: AHR
aryl hydrocarbon receptor. This gene encodes a ligand-activated transcription factor involved in the regulation of biological responses to planar aromatic hydrocarbons. This receptor has been shown to regulate xenobiotic-metabolizing enzymes such as cytochrome P450. Its ligands included a variety of aromatic hydrocarbons. [provided by RefSeq, Jul 2008] (NCBI Entrez Gene Database, 196)
Link: https://ncbi.nlm.nih.gov/gene/196
